Gene list: Prc2-Independent Ezh2 Rrna Ires-Dependent GSE143975 2
Species: Homo sapiens
Database: Enrichr library RNAseq Automatic GEO Signatures Human
Study: GSE143975
Set type: genes differentially expressed between conditions of a GEO RNA-seq study

Up-regulated or higher (250):
AARS1, ABHD14B, ABL1, ABTB1, ACO2, ADGRL1, ADRA2A, AGTRAP, AKT2, AL049829.1, ALDH3B2, ALG3, ALKBH5, ALX4, ARHGDIA, ASB13, ATOSB, B4GALT5, BAP1, BCL9L, BET1L, BRD3OS, BSCL2, BTG2, C11orf68,
C1orf116, CAPN15, CARM1, CAVIN1, CCDC154, CCNB1IP1, CDC42EP2, CDKN1A, CELSR2, CEND1, CENPBD2P, CHCHD10, CHST2, COL4A2, COMT, COPZ1, CYB5R3, DAB2IP, DCHS1, DMWD, DNAJC5, DOT1L, DUSP3, DUSP8, ECSIT,
EEF1G, EEF2, EIF3F, ENHO, ENTREP3, ERBB2, ERF, ESRP2, FAM222B, FASTK, FBXL18, FEM1A, FIZ1, FKBP1A, FOXK2, FURIN, GBA2, GLIS2, GM2A, GPRASP2, GRAMD1A, GRIN2C, GRINA, GRWD1, H3C10,
HECTD3, HMGCS2, HMOX2, IFRD2, IMPDH1, INTS5, IPO13, ISM2, ITGA5, IZUMO4, JUND, KAT2A, KATNB1, KLF13, LDHD, LDLRAP1, LIMK1, LRCH4, LRFN1, LRFN3, MANEAL, MAPK8IP1, MAPK8IP2, MARCHF2, MED16,
MGAT4B, MICALL1, MID1IP1, MKNK2, MLLT1, MMP24OS, MPP2, MRPL34, MTRNR2L12, MXD4, MYADM, NALF2, NARF, NCS1, NHSL3, NLRX1, NOP53, NPM3, NPTXR, NXN, OPA3, ORAI2, ORAI3, OSBP2, OSBPL5,
PCNX3, PDGFRB, PEDS1, PEX10, PGAP2, PGAP6, PGK1, PGLS, PIGS, PIK3R2, PKNOX2, PLAGL2, PLIN3, PMEPA1, PNPLA6, POM121, POM121C, PPP1R11, PPP1R37, PPP6R1, PRAG1, PROM2, PTP4A3, RAB11FIP5, RAB36,
RAB5B, RALGDS, RBM23, RBM38, RETREG2, RETREG3, REXO1, RNPEPL1, RP11-291L22.9, RPAP1, RPL12, RPL13A, RPL18A, RPL28, RPS6KB2, RPSA, RUBCN, SACK1H, SBF1, SBK1, SCAP, SCMH1, SDC3, SEMA4A, SEMA4F,
SFT2D3, SH3BP5L, SHARPIN, SHC2, SIGMAR1, SLC25A23, SLC25A6, SLC27A1, SLC2A1, SLC35A4, SLC35C1, SLC35H1, SLC36A1, SLC38A7, SLC39A13, SLC41A1, SLC41A3, SLC61A1, SLC6A9, SLC7A5, SLC9A8, SMIM26, SNX15, SOX8, SPHK2,
SPON2, SREBF2, ST6GALNAC6, SUFU, TADA3, TAP1, TBC1D13, TBC1D9B, TESK1, TIMM17B, TINF2, TM7SF2, TMEM115, TMEM129, TMEM201, TMEM230, TMEM25, TMEM250, TMEM54, TMEM8B, TOLLIP, TOMM34, TP53INP2, TPP1, TRAF4,
TRAPPC1, TRIM41, TRNP1, TSKU, TTLL12, TTYH3, TUBA3D, TUSC2, TUT1, TYSND1, USP21, VEGFB, VPS35L, VSTM2L, WDR13, WDTC1, WNT7B, ZFP41, ZNF358, ZNF362, ZNF385A, ZNF672, ZNF703, ZNF768, ZYX

Down-regulated or lower (250):
MTHFD2, HNRNPUL2-BSCL2, KIAA1191, TSC22D3, SETD7, CCT5, LRRC8D, PLA2G12A, TST, UBE4A, RP11-343C2.11, TMED2, NEURL1B, RAN, PHLDA1, PRC1, CHPT1, SET, DYNC1LI2, TOR1A, UBE2G2, YWHAG, MCM10, RTRAF, SAE1,
CANX, ARHGEF26, FEN1, NIBAN1, SLC31A1, PLK1, SLC50A1, TFDP2, UBE3C, STC2, PIMREG, ECI2, YBX1, SPCS1, RACGAP1, CDCA3, BIRC5, C1orf21, IDH2, RNF41, CFL1, TFRC, GPSM2, ADSL, CSDE1,
SNX5, DPM1, TAOK3, H2AZ1, CDC6, NAP1L1, SPAG5, KCTD20, C19orf12, HEBP2, STARD7, ST13, MBD2, AZIN1, LMO4, VAPB, POLR2M, MPZL1, DCAF6, UBE2S, ZFP91, MRPL3, ZCCHC17, PPIL1, AADAT,
NUDT4, PRR11, TES, RAB8A, EID1, RRM2, HJURP, USP28, HMGN1, FLOT1, PCNA, PPT1, CBX1, AMACR, STAMBP, MSI2, PITPNB, CCNA2, PTTG1, RBM24, CLCC1, MCM7, TMA7, SLPI, RPL7L1,
CCDC50, EFCAB14, MARCKS, PHYH, PPCS, SLC44A1, SUDS3, CNOT11, TPX2, CMTM6, TK1, ABRACL, BEX3, KPNB1, NCAPD2, TUBB, BCL9, FOXN3, FBL, HMGN2, TMEM184C, SACK1D, BECN1, TACC3, YWHAZ,
CHMP3, INSIG1, PABPC4, BTG1, TTC1, ELOVL5, RNF144A, GALNT11, BRD3, CBFB, TM4SF1, SF3B2, UBAC2, S1PR3, MTDH, UCK2, SAPCD2, CCDC85A, DHFR, ARPC5, LRATD2, MCFD2, SH3RF1, EIF1AX, BCL2L1,
SYAP1, CTH, CHMP5, CXCL12, MARK3, ERLIN2, SELENOS, RAB12, RPS7, PTMA, MRPS27, TGIF1, GPBP1L1, NETO1, UBFD1, YAP1, SLC39A6, THOC5, MRGBP, PLD1, RAC1, HIPK1, PAGE1, FAM168B, FBXO45,
NUSAP1, FAM174C, EIF4A2, SPECC1L, SLC39A14, LBR, PSAT1, KPNA1, LMNB1, ZBED4, ATF4, PSPH, CCNB2, SPATS2, TAX1BP3, R3HCC1, ISCA1, SEC11C, TGOLN2, ODC1, MACROH2A1, GARS1, CHSY1, SSR3, ZNF740,
GINS1, PAK2, UBP1, CSNK1G1, PPP1R14B, TYMS, ANKRD13A, CALM1, MGAT5, HMGB1, NSD2, SRPK1, U2AF1, SKA3, OSTC, PPP2CA, FKBP4, CDC45, ALDH18A1, CYP51A1, FAF1, SNRPC, CTDNEP1, SRSF9, HDLBP,
HMGB2, PDCD4, TPM4, ILRUN, METTL9, STRAP, KIFC1, CTD-3074O7.11, STMN1, DENR, MICAL2, TRPM8, LRRC37A16P, SCML2, PCGF3, PSMC1, TNFRSF19, BICD2, CDC73, HLCS, IDH1, AGO2, CYCS, AFF3, ERLIN1
